Organism: Homo sapiens
Source: Enrichr library LINCS L1000 Chem Pert
Set type: genes differentially expressed after treatment with a drug or compound
Resource: https://clue.io/

Up-regulated or higher (40):
- ADH1B (alcohol dehydrogenase 1B (class I), beta polypeptide)
- DCLK1 (doublecortin like kinase 1)
- GHR (growth hormone receptor)
- WFDC2 (WAP four-disulfide core domain 2)
- CLIC5 (CLIC family member 5)
- ZMYM2 (zinc finger MYM-type containing 2)
- SFTPC (surfactant protein C)
- SLC38A1 (solute carrier family 38 member 1)
- G0S2 (G0/G1 switch 2)
- KIF2C (kinesin family member 2C)
- S100A2 (S100 calcium binding protein A2)
- ELF5 (E74 like ETS transcription factor 5)
- MMP7 (matrix metallopeptidase 7)
- ISG15 (ISG15 ubiquitin like modifier)
- HEBP1 (heme binding protein 1)
- SLPI (secretory leukocyte peptidase inhibitor)
- RNASE1 (ribonuclease A family member 1, pancreatic)
- DRC9 (dynein regulatory complex subunit 9)
- S100A4 (S100 calcium binding protein A4)
- GPER1 (G protein-coupled estrogen receptor 1)
- TACSTD2 (tumor associated calcium signal transducer 2)
- AK1 (adenylate kinase 1)
- TMEM47 (transmembrane protein 47)
- CP (ceruloplasmin)
- DNAJB2 (DnaJ heat shock protein family (Hsp40) member B2)
- TRAK2 (trafficking kinesin protein 2)
- MX1 (MX dynamin like GTPase 1)
- CRIP2 (cysteine rich protein 2)
- CAPN1 (calpain 1)
- DDIT4 (DNA damage inducible transcript 4)
- MEF2C (myocyte enhancer factor 2C)
- SCGB1A1 (secretoglobin family 1A member 1)
- ACTA1 (actin alpha 1, skeletal muscle)
- TBX2 (T-box transcription factor 2)
- CAPN3 (calpain 3)
- RHOQ (ras homolog family member Q)
- AMDHD2 (amidohydrolase domain containing 2)
- ENPP4 (ectonucleotide pyrophosphatase/phosphodiesterase 4)
- ANK3 (ankyrin 3)
- TCF4 (transcription factor 4)

Down-regulated or lower (41):
ACTN1, CAMSAP2, CCL20, CCND2, CHIC2, CLC, COL10A1, CTSB, CXCR4, DUSP4, EGR3, EIF3M, FZD7, GOLM1, H4C3, HLA-DQA1, HLA-DQB1, HLA-DRA, HMGB2, ITGAV, ITGB5, KDM3A, LSM5, MAPKAPK5, MINDY1,
NT5E, PDGFC, PLOD2, PNMA2, PRSS23, PTPRE, RPS4Y1, S100A8, SCG5, SOD2, SPOCK1, SRGN, TIMP3, TMEM123, TMEM158, VEGFA

Gene list: LJP009 MCF7 24H-PD-0325901-0.04
